# Down-regulated Soluble Proteins In Cerebellum Of 5 Wk R6/2 Mice PXD004973

Organism: Homo sapiens
Source: Enrichr library HDSigDB Human 2021
Set type: gene signatures collected for Huntington's disease research
Resource: https://www.hdinhd.org/

Genes (52):
ADD3, ADGRA3, AGTRAP, AIMP1, ARFGAP1, ARFGAP3, ARPP21, C2CD5, CAMK2A, CCDC177, CCDC32, CCNDBP1, CHSY3, CLASP1, CMSS1, DCLK3, DDX28, DISP2, EMCN, FAU, FBRSL1, FOS, FUOM, GPR84, IFTAP,
IP6K2, KBTBD4, KLHDC3, KMT2B, MAPRE3, MEIG1, MIER1, MTRF1L, MVK, NR2C1, PIGB, PLCB4, PPP3R2, PRSS12, RHOB, RPN2, SCGN, SEPTIN8, SLC45A4, ST8SIA3, STUM, TFRC, TMEM147, TMEM208, TPM1,
TRAM1, UBE2A
